Organism: Mus musculus (genes given as human orthologs)
Source: ChEA3 benchmark signatures
Content: genes that go up after a single transcription factor is knocked out, knocked down or overexpressed (GEO study)

Genes (281):
ACSL5, ACTA2, ACTR6, AGFG1, AGT, AK1, ALAS1, ANGEL2, ANK1, ANK3, ANKRD28, AP3S1, APBB1IP, API5, APP, ARF1, ARG1, ARHGAP21, ASH1L, ATL2, B4GALNT1, BASP1, BCAP29, BMI1, BRCA2,
BTF3, BTG1, BZW1, BZW2, C12orf57, CACUL1, CADPS, CALB1, CALM1, CARM1, CCK, CCNB1, CCNB2, CCNC, CCNG1, CCNG2, CCT8, CD81, CDC20, CDCA7L, CELF4, CIDEA, CITED2, CKAP5, CKS2,
CLK3, COL3A1, COMT, COX6B2, CRNKL1, CSNK1E, CSTB, CTSL, CXCL1, CYP7B1, DAB2IP, DCTN3, DEK, DLK1, DNAAF10, DNM1, DOCK7, DPY30, DPYSL4, DUSP16, ECT2, EGR1, EHMT2, EID1, ELOVL2,
ETFBKMT, FABP7, FAM120A, FAM216A, FBP1, FBXO21, FNBP4, FOXO3, FXYD1, GADD45B, GC, GDAP1, GDF1, GLB1, GLRX, GLRX3, GMIP, GNPNAT1, GOLIM4, GTF2A2, GTF3C1, H2AZ1, HDC, HES6, HIGD2A,
HMGB1, HMGB2, HMGB3, HMGCS1, HPCA, HYCC2, IGSF8, ILF2, INCA1, INPP5K, JMJD6, JPT1, JUN, KDELR3, KDM3A, KL, KLF10, KLHL7, KMT2A, KMT2E, LAPTM4A, LDB1, LGALS1, LMO7, LPIN1,
LPIN2, LPP, LRPPRC, LRRC8A, LRRFIP1, LSM3, MAGED2, MARCHF7, MARCKS, MARCKSL1, MCEE, MED28, METTL5, MIA2, MIS18BP1, MLLT11, MRPL35, MTERF2, MTPN, MXI1, MYEF2, MYT1, NDRG4, NDUFA6, NDUFA7,
NDUFA9, NDUFAB1, NOP58, NPM1, NPTN, NSG1, NT5DC2, NUDT21, NUP54, OPRL1, PACRG, PALM, PCID2, PCLO, PDAP1, PDCD2, PDCD4, PDE1B, PDK1, PDK3, PELI1, PFDN2, PHLDB1, PITPNM1, PLD3,
PLEKHA5, PLK4, PLS3, PNCK, PNO1, PNPT1, PNRC2, POSTN, PPP1CC, PPY, PRDX5, PRKAR1A, PSAT1, PSMA5, PSMC6, PSPC1, PTCH1, PTK2B, PTP4A1, RAB18, RAB33A, RAC1, RAD21, RAMP1, RAN,
RASA3, RASAL1, RBBP4, RBM38, RCN1, RETREG1, RGS2, RHOB, RHOQ, RNASEK, ROGDI, RORC, RPA3, RPL13A, RTN1, RUFY3, S100A6, SAA3P, SEM1, SEPTIN10, SEPTIN7, SERINC3, SERPINE2, SF3B5, SF3B6,
SH3BGRL, SINHCAF, SLC37A4, SLC66A3, SLC6A15, SLC9B2, SMC2, SMC4, SMOC1, SNRPE, SOS2, SOX4, SP3, SPECC1, SPRR1A, SPSB1, SPTBN1, SQSTM1, SSB, ST6GALNAC5, STAM, STMN1, STMN4, STRAP, STRN3,
TAGLN, TBCA, TBP, TCF12, TFDP1, TLE1, TM7SF3, TMOD3, TNKS2, TOMM7, TOP2B, TPM1, TSKU, TSPAN4, TTC14, TUBA1A, TXNDC16, TXNIP, UBE2G1, UBE2T, UBL3, UCHL1, UGT1A10, UQCRC2, UTP4,
VAPB, WDR55, XPO6, YTHDF3, YWHAH, ZMYM4

Experiment: MYC ACTIVATION  21 DAYS MOUSE GSE4356 CREEDSID GENE 754 UP
